# CRCGN014_HEPG2_24H:N24

Organism: Homo sapiens
Source: Harmonizome dataset Carcinogenome Chemical Perturbation Carcinogenicity Signatures
Set type: small molecule perturbation
Association: gene-small molecule perturbation associations by differential expression of gene following small molecule perturbation
Measurement: gene expression by L1000 assay

UnTrt perturbation at 24 h in HEPG2 (Carcinogenome)

Increased expression (19):
C2CD2, MLLT11, MCOLN1, MSRA, CLPX, NOTCH1, P4HTM, UBQLN2, LYN, TENT4A, EPN2, KLHL9, DIPK1A, CNPY3, LPAR2, LOC122526780, S100A4, ABHD6, PMM2

Decreased expression (22):
- CDKN1B (cyclin dependent kinase inhibitor 1B)
- CNDP2 (carnosine dipeptidase 2)
- TLR4 (toll like receptor 4)
- ZNF586 (zinc finger protein 586)
- MRPS2 (mitochondrial ribosomal protein S2)
- ITFG1 (integrin alpha FG-GAP repeat containing 1)
- ABL1 (ABL proto-oncogene 1, non-receptor tyrosine kinase)
- HERPUD1 (homocysteine inducible ER protein with ubiquitin like domain 1)
- MAPK13 (mitogen-activated protein kinase 13)
- LSM5 (LSM5 homolog, U6 small nuclear RNA and mRNA degradation associated)
- GDF15 (growth differentiation factor 15)
- TARBP1 (tRNA guanosine 2 -O-methyltransferase TARBP1)
- FGFR4 (fibroblast growth factor receptor 4)
- DNAJA3 (DnaJ heat shock protein family (Hsp40) member A3)
- PCNA (proliferating cell nuclear antigen)
- GNAS (GNAS complex locus)
- HLA-DMA (major histocompatibility complex, class II, DM alpha)
- SLC35F2 (solute carrier family 35 member F2)
- CD320 (CD320 molecule)
- VDAC1 (voltage dependent anion channel 1)
- SLC7A5 (solute carrier family 7 member 5)
- MVB12B (multivesicular body subunit 12B)
